Organism: Homo sapiens
Source: Harmonizome dataset LINCS L1000 CMAP Signatures of Differentially Expressed Genes for Small Molecules
Set type: small molecule perturbation
Association: gene-small molecule associations by differential expression of gene following small molecule perturbation
Measurement: gene expression by L1000 assay

Increased expression (51):
- 1060P11.3
- AAMDC (adipogenesis associated Mth938 domain containing)
- ACVR1B (activin A receptor type 1B)
- ADGRE5 (adhesion G protein-coupled receptor E5)
- ATP5MC2 (ATP synthase membrane subunit c locus 2)
- CCDC92 (coiled-coil domain containing 92)
- CCN2 (cellular communication network factor 2)
- CITED2 (Cbp/p300 interacting transactivator with ED-rich tail 2)
- CLDN10 (claudin 10)
- CPD (carboxypeptidase D)
- CPT1A (carnitine palmitoyltransferase 1A)
- CRIP1 (cysteine rich protein 1)
- CTSD (cathepsin D)
- CYP1B1 (cytochrome P450 family 1 subfamily B member 1)
- DAZAP2 (DAZ associated protein 2)
- DEFB1 (defensin beta 1)
- EIF3F (eukaryotic translation initiation factor 3 subunit F)
- EIF4B (eukaryotic translation initiation factor 4B)
- EPS8 (EGFR pathway substrate 8, signaling adaptor)
- FXYD2 (FXYD domain containing ion transport regulator 2)
- HLA-B (major histocompatibility complex, class I, B)
- HLA-C (major histocompatibility complex, class I, C)
- HMOX1 (heme oxygenase 1)
- HOXC6 (homeobox C6)
- ID2 (inhibitor of DNA binding 2)
- IFITM2 (interferon induced transmembrane protein 2)
- IFITM3 (interferon induced transmembrane protein 3)
- IGF1R (insulin like growth factor 1 receptor)
- LMNA (lamin A/C)
- MAGED1 (MAGE family member D1)
- MUC5B (mucin 5B, oligomeric mucus/gel-forming)
- NNMT (nicotinamide N-methyltransferase)
- NUPR1 (nuclear protein 1, transcriptional regulator)
- P4HTM (prolyl 4-hydroxylase, transmembrane)
- PAPSS2 (3'-phosphoadenosine 5'-phosphosulfate synthase 2)
- PLIN2 (perilipin 2)
- POLD4 (DNA polymerase delta 4, accessory subunit)
- PRAF2 (PRA1 domain family member 2)
- RAB13 (RAB13, member RAS oncogene family)
- SELENOP (selenoprotein P)
- SLC11A2 (solute carrier family 11 member 2)
- SLC26A2 (solute carrier family 26 member 2)
- SNHG32 (small nucleolar RNA host gene 32)
- SULT1C2 (sulfotransferase family 1C member 2)
- TFPI (tissue factor pathway inhibitor)
- TRIP6 (thyroid hormone receptor interactor 6)
- TSC22D3 (TSC22 domain family member 3)
- WDTC1 (WD and tetratricopeptide repeats 1)
- WFDC2 (WAP four-disulfide core domain 2)
- YBX3 (Y-box binding protein 3)
- ZSCAN18 (zinc finger and SCAN domain containing 18)

Decreased expression (68):
ACSL3, ATP1A2, BCL2A1, C1QBP, CCDC86, CCL2, CCR2, CD24, CHAC1, CHI3L1, CKS2, CSF2RB, CXCL14, CYBB, DNAJC9, EFEMP1, EIF1AX, EIF5, F3, FABP5, FABP7, FCN1, FKBP4, GPM6B, HILPDA,
IDH3A, IGFBP3, JCHAIN, KCTD12, KLK11, LAP3, LCP1, LIPG, LTF, LYST, LYZ, ME2, MMP8, NAMPT, NES, NUDT15, PDLIM1, PHKA1, PMP22, POLE3, PPP1CB, PRAME, PRPF4, PTPRZ1, RAD23B,
RFC5, RPS6KA1, S100A12, S100A8, S100A9, SCD, SLC16A1, SLC2A5, SLC5A6, SNX7, SORBS1, SPARCL1, SYNM, TFRC, TPD52, TPSAB1, TPSB2, VDAC1

Gene set: BRD-A25736793_everolimus_HCC515_24_h_1.11_um
